Set: BRD-K89637993
Species: Homo sapiens
Database: Harmonizome dataset LINCS L1000 CMAP Chemical Perturbation Consensus Signatures
Set type: small molecule perturbation
Association: gene-small molecule associations by differential expression of gene following small molecule perturbation
Measurement: gene expression by L1000 assay

Increased expression (26):
NFATC4 ICAM1 PAN2 RPL10L TP53I3 SSUH2 TAC3 ZNF185 PTPN21 GABRE TMEM187 OSBPL1A RAB11A PLSCR1 MS4A5 BCL6 EFNA1 TLN2 OPRL1 SPACA9 LRRFIP2 RPL12 RPL34 MAGEA12 MYL4
USO1

Decreased expression (48):
- CCNB1 (cyclin B1)
- CDC25B (cell division cycle 25B)
- CYBC1 (cytochrome b-245 chaperone 1)
- TMEM156 (transmembrane protein 156)
- GVINP1 (GTPase, very large interferon inducible pseudogene 1)
- ST3GAL1 (ST3 beta-galactoside alpha-2,3-sialyltransferase 1)
- HYAL4 (hyaluronidase 4)
- TNFSF14 (TNF superfamily member 14)
- LOC100130331 (POTE ankyrin domain family, member F pseudogene)
- KIF14 (kinesin family member 14)
- PGAM1 (phosphoglycerate mutase 1)
- PHAF1 (phagophore assembly factor 1)
- UBIAD1 (UbiA prenyltransferase domain containing 1)
- BCL2 (BCL2 apoptosis regulator)
- DHTKD1 (dehydrogenase E1 and transketolase domain containing 1)
- MRAP (melanocortin 2 receptor accessory protein)
- AFTPH (aftiphilin)
- SOAT1 (sterol O-acyltransferase 1)
- CCR8 (C-C motif chemokine receptor 8)
- MAN2B1 (mannosidase alpha class 2B member 1)
- PTPRS (protein tyrosine phosphatase receptor type S)
- NCR3 (natural cytotoxicity triggering receptor 3)
- POLR3F (RNA polymerase III subunit F)
- ZNF268 (zinc finger protein 268)
- IGHMBP2 (immunoglobulin mu DNA binding protein 2)
- P2RY10 (P2Y receptor family member 10)
- KLRK1 (killer cell lectin like receptor K1)
- CRYGC (crystallin gamma C)
- SMIM14 (small integral membrane protein 14)
- MSH3 (mutS homolog 3)
- ATM (ATM serine/threonine kinase)
- CALCA (calcitonin related polypeptide alpha)
- TRAPPC13 (trafficking protein particle complex subunit 13)
- DENND2D (DENN domain containing 2D)
- LAMA1 (laminin subunit alpha 1)
- MCCC2 (methylcrotonyl-CoA carboxylase subunit 2)
- DSTYK (dual serine/threonine and tyrosine protein kinase)
- GH1 (growth hormone 1)
- RBBP5 (RB binding protein 5, histone lysine methyltransferase complex subunit)
- FGF8 (fibroblast growth factor 8)
- P2RX7 (purinergic receptor P2X 7)
- FGL1 (fibrinogen like 1)
- DYM (dymeclin)
- PHC3 (polyhomeotic homolog 3)
- NTN3 (netrin 3)
- PPIEL (peptidylprolyl isomerase E like (pseudogene))
- POLR2J4 (RNA polymerase II subunit J4 (pseudogene))
- C11orf24 (chromosome 11 open reading frame 24)
